Organism: Homo sapiens
Source: Enrichr library LINCS L1000 Chem Pert
Set type: genes differentially expressed after treatment with a drug or compound
Resource: https://clue.io/

Up-regulated or higher (75):
- ERLIN1 (ER lipid raft associated 1)
- NREP (neuronal regeneration related protein)
- EPOR (erythropoietin receptor)
- RFPL2 (ret finger protein like 2)
- TMEM258 (transmembrane protein 258)
- DICER1 (dicer 1, ribonuclease III)
- FNBP1 (formin binding protein 1)
- ZNF586 (zinc finger protein 586)
- PHGDH (phosphoglycerate dehydrogenase)
- ARID5B (AT-rich interaction domain 5B)
- SLC14A2 (solute carrier family 14 member 2)
- CD44 (CD44 molecule (IN blood group))
- CYLD (CYLD lysine 63 deubiquitinase)
- MNAT1 (MNAT1 component of CDK activating kinase)
- UTP14A (UTP14A small subunit processome component)
- EDA2R (ectodysplasin A2 receptor)
- KLHL21 (kelch like family member 21)
- CRBN (cereblon)
- AASS (aminoadipate-semialdehyde synthase)
- HSPH1 (heat shock protein family H (Hsp110) member 1)
- DTL (denticleless E3 ubiquitin protein ligase adapter)
- LMO4 (LIM domain only 4)
- PLXNA1 (plexin A1)
- RITA1 (RBPJ interacting and tubulin associated 1)
- CLDN7 (claudin 7)
- CLEC4M (C-type lectin domain family 4 member M)
- TOMM70 (translocase of outer mitochondrial membrane 70)
- RGS5 (regulator of G protein signaling 5)
- EMILIN1 (elastin microfibril interfacer 1)
- ATG4B (autophagy related 4B cysteine peptidase)
- DNAJC9 (DnaJ heat shock protein family (Hsp40) member C9)
- CAPZA2 (capping actin protein of muscle Z-line subunit alpha 2)
- ANKRD36BP2 (ankyrin repeat domain 36B pseudogene 2)
- CEP97 (centrosomal protein 97)
- EML3 (EMAP like 3)
- MAIP1 (matrix AAA peptidase interacting protein 1)
- ADCY2 (adenylate cyclase 2)
- RPL18 (ribosomal protein L18)
- CENPC (centromere protein C)
- MELK (maternal embryonic leucine zipper kinase)
- HNF4G (hepatocyte nuclear factor 4 gamma)
- UBE3B (ubiquitin protein ligase E3B)
- GYG2 (glycogenin 2)
- SH3BP5 (SH3 domain binding protein 5)
- PKLR (pyruvate kinase L/R)
- ASRGL1 (asparaginase and isoaspartyl peptidase 1)
- SMC1A (structural maintenance of chromosomes 1A)
- IGHM (immunoglobulin heavy constant mu)
- PTK2B (protein tyrosine kinase 2 beta)
- ADD3 (adducin 3)
- GAS2 (growth arrest specific 2)
- DMWD (DM1 locus, WD repeat containing)
- CD84 (CD84 molecule)
- HLF (HLF transcription factor, PAR bZIP family member)
- HEBP1 (heme binding protein 1)
- CD86 (CD86 molecule)
- CDHR1 (cadherin related family member 1)
- GAPDH (glyceraldehyde-3-phosphate dehydrogenase)
- ALDH3A2 (aldehyde dehydrogenase 3 family member A2)
- DVL1 (dishevelled segment polarity protein 1)
- CLN3 (CLN3 lysosomal/endosomal transmembrane protein, battenin)
- SIKE1 (suppressor of IKBKE 1)
- ALDOB (aldolase, fructose-bisphosphate B)
- EDEM1 (ER degradation enhancing alpha-mannosidase like protein 1)
- SLC3A2 (solute carrier family 3 member 2)
- LYRM1 (LYR motif containing 1)
- ACAA2 (acetyl-CoA acyltransferase 2)
- ARRB2 (arrestin beta 2)
- ESR1 (estrogen receptor 1)
- BSPRY (B-box and SPRY domain containing)
- SYNGR3 (synaptogyrin 3)
- SLC22A1 (solute carrier family 22 member 1)
- HSP90B1 (heat shock protein 90 beta family member 1)
- CNGB3 (cyclic nucleotide gated channel subunit beta 3)
- CCL25 (C-C motif chemokine ligand 25)

Down-regulated or lower (81):
- ADAM17 (ADAM metallopeptidase domain 17)
- ADAMTS7 (ADAM metallopeptidase with thrombospondin type 1 motif 7)
- ADGRE5 (adhesion G protein-coupled receptor E5)
- AGPAT1 (1-acylglycerol-3-phosphate O-acyltransferase 1)
- ALDH7A1 (aldehyde dehydrogenase 7 family member A1)
- ALDH9A1 (aldehyde dehydrogenase 9 family member A1)
- ALDOA (aldolase, fructose-bisphosphate A)
- ALMS1 (ALMS1 centrosome and basal body associated protein)
- ALOX5AP (arachidonate 5-lipoxygenase activating protein)
- AOX1 (aldehyde oxidase 1)
- ATF5 (activating transcription factor 5)
- ATP2B3 (ATPase plasma membrane Ca2+ transporting 3)
- ATP6V0A1 (ATPase H+ transporting V0 subunit a1)
- AURKA (aurora kinase A)
- B4GALT7 (beta-1,4-galactosyltransferase 7)
- BBS7 (Bardet-Biedl syndrome 7)
- BHLHE40 (basic helix-loop-helix family member e40)
- BTF3P11 (basic transcription factor 3 pseudogene 11)
- BZW1 (basic leucine zipper and W2 domains 1)
- CALHM2 (calcium homeostasis modulator family member 2)
- CALM1 (calmodulin 1)
- CALU (calumenin)
- CAPN9 (calpain 9)
- CBFA2T2 (CBFA2/RUNX1 partner transcriptional co-repressor 2)
- CCDC33 (coiled-coil domain containing 33)
- CCDC40 (coiled-coil domain 40 molecular ruler complex subunit)
- CCL5 (C-C motif chemokine ligand 5)
- CD164 (CD164 molecule)
- CDC14B (cell division cycle 14B)
- CDC42BPA (CDC42 binding protein kinase alpha)
- CDK1 (cyclin dependent kinase 1)
- CLEC1B (C-type lectin domain family 1 member B)
- CLN3 (CLN3 lysosomal/endosomal transmembrane protein, battenin)
- CMPK1 (cytidine/uridine monophosphate kinase 1)
- COL4A3 (collagen type IV alpha 3 chain)
- COPS7B (COP9 signalosome subunit 7B)
- COPS8 (COP9 signalosome subunit 8)
- CPNE3 (copine 3)
- CUL5 (cullin 5)
- CXCR5 (C-X-C motif chemokine receptor 5)
- DCP1A (decapping mRNA 1A)
- DCPS (decapping enzyme, scavenger)
- DGCR6L (DiGeorge syndrome critical region gene 6 like)
- DPT (dermatopontin)
- DTX2 (deltex E3 ubiquitin ligase 2)
- DYRK2 (dual specificity tyrosine phosphorylation regulated kinase 2)
- ECPAS (Ecm29 proteasome adaptor and scaffold)
- ERLIN1 (ER lipid raft associated 1)
- ESRRG (estrogen related receptor gamma)
- EYA2 (EYA transcriptional coactivator and phosphatase 2)
- FEZ2 (fasciculation and elongation protein zeta 2)
- GATA1 (GATA binding protein 1)
- GFPT1 (glutamine--fructose-6-phosphate transaminase 1)
- GMDS (GDP-mannose 4,6-dehydratase)
- GNB1 (G protein subunit beta 1)
- HLA-DRA (major histocompatibility complex, class II, DR alpha)
- ID4 (inhibitor of DNA binding 4)
- ITCH (itchy E3 ubiquitin protein ligase)
- KCNJ16 (potassium inwardly rectifying channel subfamily J member 16)
- KIAA0319L (KIAA0319 like)
- KIR3DL1 (killer cell immunoglobulin like receptor, three Ig domains and long cytoplasmic tail 1)
- LDAH (lipid droplet associated hydrolase)
- MTCL1 (microtubule crosslinking factor 1)
- NR4A3 (nuclear receptor subfamily 4 group A member 3)
- NRIP3 (nuclear receptor interacting protein 3)
- NRSN2 (neurensin 2)
- NRTN (neurturin)
- OR10J1 (olfactory receptor family 10 subfamily J member 1)
- P2RY14 (purinergic receptor P2Y14)
- P2RY2 (purinergic receptor P2Y2)
- PPP1CA (protein phosphatase 1 catalytic subunit alpha)
- PPP2R5D (protein phosphatase 2 regulatory subunit B'delta)
- PRAMEF11 (PRAME family member 11)
- PRR14 (proline rich 14)
- PRRC2C (proline rich coiled-coil 2C)
- PVR (PVR cell adhesion molecule)
- RABEPK (Rab9 effector protein with kelch motifs)
- RADX (RPA1 related single stranded DNA binding protein, X-linked)
- SPAG7 (sperm associated antigen 7)
- TM9SF1 (transmembrane 9 superfamily member 1)
- UCP3 (uncoupling protein 3)

Gene list: CPC009 HCC515 6H-BRD-K82732294-10.0
